CPC006 A375 24H-quinacrine dihydrochloride dihydrate-10.0
Homo sapiens, Enrichr library LINCS L1000 Chem Pert

Set type: genes differentially expressed after treatment with a drug or compound
Resource: https://clue.io/

Up-regulated or higher (132):
- ACOX2 (acyl-CoA oxidase 2)
- ACOX3 (acyl-CoA oxidase 3, pristanoyl)
- ACTG1 (actin gamma 1)
- AHR (aryl hydrocarbon receptor)
- ALDH1A3 (aldehyde dehydrogenase 1 family member A3)
- ALDH4A1 (aldehyde dehydrogenase 4 family member A1)
- APOE (apolipoprotein E)
- ARHGAP11A (Rho GTPase activating protein 11A)
- ARID4B (AT-rich interaction domain 4B)
- ARL4A (ARF like GTPase 4A)
- ARL8B (ARF like GTPase 8B)
- ARMC1 (armadillo repeat containing 1)
- ASCL1 (achaete-scute family bHLH transcription factor 1)
- ATP2C1 (ATPase secretory pathway Ca2+ transporting 1)
- ATXN2L (ataxin 2 like)
- B4GALT4 (beta-1,4-galactosyltransferase 4)
- BATF (basic leucine zipper ATF-like transcription factor)
- BHLHE40 (basic helix-loop-helix family member e40)
- BIN3 (bridging integrator 3)
- BOP1 (BOP1 ribosomal biogenesis factor)
- C11orf71 (chromosome 11 open reading frame 71)
- CACNA1D (calcium voltage-gated channel subunit alpha1 D)
- CACYBP (calcyclin binding protein)
- CAPG (capping actin protein, gelsolin like)
- CBFA2T2 (CBFA2/RUNX1 partner transcriptional co-repressor 2)
- CCDC177 (coiled-coil domain containing 177)
- CCDC30 (coiled-coil domain containing 30)
- CCHCR1 (coiled-coil alpha-helical rod protein 1)
- CDC20 (cell division cycle 20)
- CDK4 (cyclin dependent kinase 4)
- CEP164 (centrosomal protein 164)
- CEP83 (centrosomal protein 83)
- CFLAR (CASP8 and FADD like apoptosis regulator)
- CHMP4A (charged multivesicular body protein 4A)
- CHMP6 (charged multivesicular body protein 6)
- CLCN2 (chloride voltage-gated channel 2)
- CLPX (caseinolytic mitochondrial matrix peptidase chaperone subunit X)
- CNOT4 (CCR4-NOT transcription complex subunit 4)
- CYP2E1 (cytochrome P450 family 2 subfamily E member 1)
- DAP (death associated protein)
- DCAF11 (DDB1 and CUL4 associated factor 11)
- DCAF6 (DDB1 and CUL4 associated factor 6)
- DCAF7 (DDB1 and CUL4 associated factor 7)
- DDB2 (damage specific DNA binding protein 2)
- DDX18 (DEAD-box helicase 18)
- DDX31 (DEAD-box helicase 31)
- DGCR6L (DiGeorge syndrome critical region gene 6 like)
- DHRS7 (dehydrogenase/reductase 7)
- DLEC1 (DLEC1 cilia and flagella associated protein)
- DLGAP4 (DLG associated protein 4)
- DSG2 (desmoglein 2)
- DST (dystonin)
- DSTNP2 (DSTN pseudogene 2)
- DUSP22 (dual specificity phosphatase 22)
- DUSP3 (dual specificity phosphatase 3)
- EDA (ectodysplasin A)
- EDEM3 (ER degradation enhancing alpha-mannosidase like protein 3)
- EI24 (EI24 autophagy associated transmembrane protein)
- ELAVL2 (ELAV like RNA binding protein 2)
- ELOVL6 (ELOVL fatty acid elongase 6)
- ENC1 (ectodermal-neural cortex 1)
- ENDOU (endonuclease, poly(U) specific)
- ERAP1 (endoplasmic reticulum aminopeptidase 1)
- FAM163A (family with sequence similarity 163 member A)
- FAM53C (family with sequence similarity 53 member C)
- FBLN1 (fibulin 1)
- FBXL14 (F-box and leucine rich repeat protein 14)
- FGFR2 (fibroblast growth factor receptor 2)
- FOXC2 (forkhead box C2)
- FOXL1 (forkhead box L1)
- FOXM1 (forkhead box M1)
- FSHB (follicle stimulating hormone subunit beta)
- GAPDH (glyceraldehyde-3-phosphate dehydrogenase)
- GDF10 (growth differentiation factor 10)
- GMDS (GDP-mannose 4,6-dehydratase)
- GNA11 (G protein subunit alpha 11)
- GNL3L (G protein nucleolar 3 like)
- H2BC8 (H2B clustered histone 8)
- HERC5 (HECT and RLD domain containing E3 ubiquitin protein ligase 5)
- HMGXB4 (HMG-box containing 4)
- HSPA1L (heat shock protein family A (Hsp70) member 1 like)
- IFT74 (intraflagellar transport 74)
- IGF2BP2 (insulin like growth factor 2 mRNA binding protein 2)
- INTS9 (integrator complex subunit 9)
- JPT2 (Jupiter microtubule associated homolog 2)
- KIF18B (kinesin family member 18B)
- LDB1 (LIM domain binding 1)
- MTMR7 (myotubularin related protein 7)
- NAXD (NAD(P)HX dehydratase)
- NBR1 (NBR1 autophagy cargo receptor)
- NOTCH1 (notch receptor 1)
- NPM1 (nucleophosmin 1)
- NR1H2 (nuclear receptor subfamily 1 group H member 2)
- NR3C1 (nuclear receptor subfamily 3 group C member 1)
- NRG1 (neuregulin 1)
- NSUN5 (NOP2/Sun RNA methyltransferase 5)
- OAT (ornithine aminotransferase)
- ODR4 (odr-4 GPCR localization factor homolog)
- OGFRL1 (opioid growth factor receptor like 1)
- P4HA2 (prolyl 4-hydroxylase subunit alpha 2)
- PLK1 (polo like kinase 1)
- PLS1 (plastin 1)
- PNP (purine nucleoside phosphorylase)
- POLR1HASP (POLR1H antisense, pseudogene)
- PRCP (prolylcarboxypeptidase)
- PTK2B (protein tyrosine kinase 2 beta)
- RAD50 (RAD50 double strand break repair protein)
- RPS5 (ribosomal protein S5)
- RRAGA (Ras related GTP binding A)
- SCCPDH (saccharopine dehydrogenase (putative))
- SHC1 (SHC adaptor protein 1)
- SMC1A (structural maintenance of chromosomes 1A)
- STAT3 (signal transducer and activator of transcription 3)
- STK10 (serine/threonine kinase 10)
- TAF1A (TATA-box binding protein associated factor, RNA polymerase I subunit A)
- TCERG1 (transcription elongation regulator 1)
- TGFBR2 (transforming growth factor beta receptor 2)
- TPI1 (triosephosphate isomerase 1)
- UBQLN2 (ubiquilin 2)
- WSB1 (WD repeat and SOCS box containing 1)
- ZNF839 (zinc finger protein 839)
- ZNF84 (zinc finger protein 84)
- ZNF93 (zinc finger protein 93)
- ZNHIT1 (zinc finger HIT-type containing 1)
- ZNRF4 (zinc and ring finger 4)
- ZP2 (zona pellucida glycoprotein 2)
- ZPBP (zona pellucida binding protein)
- ZRSR2 (zinc finger CCCH-type, RNA binding motif and serine/arginine rich 2)
- ZSCAN12 (zinc finger and SCAN domain containing 12)
- ZSCAN16 (zinc finger and SCAN domain containing 16)
- ZYX (zyxin)
- ZZEF1 (zinc finger ZZ-type and EF-hand domain containing 1)

Down-regulated or lower (296):
AAK1, ABCC8, ABCD1, ABHD2, ACOT13, ACTA1, ACTB, ACTR5, ADAM5, ADCK2, ADCY1, ADGRA2, ADGRB3, ADGRE3, ADGRF5, ADI1, ADRB3, ADSS2, AEBP1, AICDA, AKAP8L, ALAD, ALOX12, ALOX12B, ALOX5,
AMBRA1, AMD1, AMH, AMIGO2, ANKHD1, ANKLE2, ANKRD12, ANKRD13C-DT, ANKRD2, ANKRD27, ANKRD36BP2, ANO10, ANPEP, ANXA3, ANXA5, AP1M2, AP4S1, APAF1, APP, APPBP2, ARAP3, ARFGEF2, ARHGAP26, ARHGDIB, ARHGEF10,
ARHGEF40, ARID1A, ARIH2, ARL1, ARL2, ARMC8, ARMC9, ARMCX5, ARSB, ASB1, ASNS, ASS1, ASTN1, ASXL1, ATAD3A, ATM, ATP2B1, ATP5MC2, ATP5MJ, ATP5PB, ATP6AP2, ATP6V0A1, ATP6V0C, ATP6V1D, ATP8B4,
BABAM2, BACH1, BCAP29, BCAR3, BCL6, BICC1, BMP8B, BOP1, BTD, BTN3A1, C2CD2, C7, CACNA1I, CACNA2D1, CACNG1, CACNG2, CALR, CAMK2G, CAPN1, CASKIN2, CASP10, CCNC, CCNK, CD320, CD47,
CD6, CD84, CD86, CDC123, CDC14A, CDC16, CDC42EP3, CDH18, CDHR5, CDKL5, CENPA, CES3, CETP, CHD9, CHKA, CHML, CHRNA4, CIAO3, CIC, CLDN9, CLTC, CLTCL1, CNIH1, CNOT4, CNTLN,
COA1, COL4A6, COL5A1, COX11, COX5B, COX7C, CRB1, CRISP3, CRK, CRYBB1, CXCL1, CYP19A1, CYP2C9, CYP2D6, DAXX, DBN1, DCAKD, DDOST, DDR1, DEGS1, DENND5A, DIO2, DLD, DLX4, DNAH9,
DNAJB5, DNPH1, DNTTIP2, DOK4, DPAGT1, DPY19L2P2, DUOX2, DUSP3, DYNC1H1, EED, EFHD2, EGFR, EIF4EBP1, EIF4G1, ELF5, ELMO1, ELOVL5, EMP3, ENOPH1, EPHA4, EPHB4, ERI2, FAM215A, FAM30A, FBXW4P1,
FCAR, FERMT2, FGF18, FGFR1, FGFR2, FKBP14, FN3KRP, FOLH1, FRAT1, FRAT2, FUBP1, FUT2, FXYD3, GABRA5, GABRG2, GARNL3, GAS7, GAST, GDF2, GFI1B, GGTLC2, GIP, GK, GMIP, GML,
GMPR2, GNA11, GNAO1, GNAS, GNB3, GNPDA1, GOLGA7, GORASP2, GPATCH3, GPLD1, GPM6A, GPM6B, GPR25, GPX7, GRIA2, GRK3, GSTA1, GTF2A1, GTPBP4, GUCA2B, GUCY1A2, H2AC4, H2AC6, H2AC8, H2AZ2,
H2BC5, H2BC9, HAL, HAMP, HIF1AN, HMGCS1, HNRNPA1, HNRNPC, HOXC4, HPCA, HROB, IKBKE, IL1B, IMPG1, IPO9, ITGB5, JMJD6, KCNAB2, KHDC4, KIFBP, KNOP1, LAGE3, LINC00574, LSR, LYRM1,
MAPKAPK5, MRM2, MTA1, MTNR1B, MYL9, NENF, NGRN, NPAS1, NTRK2, ODAD2, OXCT1, PAFAH1B1, PAFAH1B3, PCMT1, PIP4K2B, PLXNA1, PPID, PPP1R13B, PRUNE1, PSME2, PTK2, RAB31, REEP4, RETREG2, RPL39L,
RPN1, RREB1, RTL10, SACK1E, SATB1, SLC2A9, SMC4, SNCA, STAT5B, STX1A, TGFBR2, THAP11, TIMM17B, TRAM2, TWF2, TXNL4B, UBE2A, USP7, VCAN, WASF3, ZC2HC1C
